# TBX4

Organism: Homo sapiens
Source: Harmonizome dataset LINCS L1000 CMAP CRISPR Knockout Consensus Signatures
Set type: gene perturbation
Association: gene-gene associations by differential expression of gene A following perturbation of gene B
Measurement: gene expression by L1000 assay

T-box 4. This gene is a member of a phylogenetically conserved family of genes that share a common DNA-binding domain, the T-box. T-box genes encode transcription factors involved in the regulation of developmental processes. This gene is the human homolog of mouse Tbx4, which is closely linked to Tbx2 on mouse chromosome 11. Similarly this gene, like TBX2, maps to human chromosome 17. Expression studies in mouse and chicken show that Tbx4 is expressed in developing hindlimb, but not in forelimb buds, suggesting a role for this gene in regulating limb development and specification of limb identity. [provided by RefSeq, Jul 2008] (NCBI Entrez Gene Database, 9496)

Increased expression (249):
LTF, GLOD4, AQP3, FABP7, SLPI, PITX3, CASP10, RARRES1, GNAS, GATM, BHLHE41, SLC4A4, TSPAN8, FCGBP, ANXA1, TFPI, RGS4, MMP7, PLSCR4, CFI, CHI3L1, MAGEA3, LYZ, ITM2A, NEBL,
GAP43, PMP2, CXCL8, TCN1, S100P, TM4SF1, LGALS13, HOPX, PI3, LXN, PEG3, UGT2B28, LMO2, CHEK2, IKBKE, S100A7, DDX11, ID4, CSGALNACT1, MT1F, ARID4A, MT1X, AKR1B10, S100A8, MT1H,
CDH2, S100B, ABCA8, IQGAP2, CD59, ABLIM1, CHI3L2, GAS1, ALOX5, KRT7, MYBPC1, DRC9, TNFSF10, MT1G, BBOX1, F3, AKAP7, DOK5, SELL, PDLIM3, NRN1, SCRG1, NDN, PRKD3, SLC1A1,
FDX1, S100A9, LRRN3, CRYAB, FXYD3, TFF1, ADD3, CPVL, TNFSF13, MT1E, SRGN, CTSS, MAL, MT1HL1, DIRAS3, FABP5, MAB21L2, ATF3, NPY1R, PSCA, NTRK2, TMEM45A, VSNL1, EIF5A, DCHS1,
ARPC1B, MREG, CNR1, PLP1, LCN2, UCHL1, GABRP, PLA2G2A, RBM34, TMEM100, ARHGAP15, SSPN, BEX3, MIA, DLK1, MYO1C, ARHGEF12, MLF1, ALDH1A1, KCNJ16, SERPINB5, C3, DAXX, CLDN10, LY6D,
C1S, VWA5A, IL1RN, TCIM, CRIP1, PRDX3, PKIA, SLA, CD53, LIMCH1, HCLS1, ARHGDIB, PCSK1, MUC5AC, FAM171A1, C1orf54, ARHGEF6, PITX1, BEX4, CRABP1, FXYD5, GSTM3, ICAM2, SORBS2, GFUS,
DHRS2, CHPT1, NTS, SUB1, GUCY2C, TAL1, TCEAL2, SLC2A10, CCNG1, TMEM255A, MAGED2, AK4, GIMAP4, PFKP, GPM6A, KLF2, BAALC, PDE8B, CIB1, SPARC, SAMSN1, DTNA, LAPTM5, LY75, SCPEP1,
PELI2, RPP40, PLBD1, DCN, ANXA10, NAP1L3, LCP1, XIC, GPX2, ZFP36L2, OLR1, PECR, MSR1, COMMD10, NEDD9, MARCKS, SRSF5, TRIM16, GPM6B, ARHGAP32, LUM, GRIA2, TMEM47, SNCA, MGP,
VILL, SERPINB1, ATP5F1C, GPX1, CD302, ANKRD46, PBX1, MGAT4A, KRT13, QDPR, LMBRD1, CCL20, DUOX2, GARRE1, CCNB1, ACYP2, MS4A6A, CSTA, SELENOT, PTP4A1, CTSE, GABRB1, IL33, DHRS9, TIMP4,
NRCAM, OPTN, SLC2A5, DKK1, MAP2K5, CSPG5, CLIC5, ANXA2P2, VPS35, PJA2, ALOX5AP, CYBA, TNFAIP2, MEN1, TIMM22, GLUD1, TM6SF1, TMEM59, IL2RG, TTC1, SKP1, DMD, VCAN, TMT1A

Decreased expression (248):
PTK2, POLG2, NVL, DEGS1, CIT, NBPF10, RPS4Y1, TRIB3, CYP2B6, BRD4, TPSAB1, SIRT3, FGFR1, ADCY9, FASN, COL4A2, ENPP2, TBL1X, DYNLL1, GAPDH, LSM5, ARID1A, ADCY1, SHB, HOXC10,
ALOX15B, PLXNB2, TMEM131, AGRN, TENT4A, SPOCK1, AMOTL2, STK39, CTBP2, IPO13, MMP9, ZFP36L1, GDF15, MICAL2, EPS8, ACSL1, TUBB2A, SLC7A5, ANPEP, PLEKHM1, GPR88, TFF3, SLC3A1, TFPI2, PDGFC,
CRLF1, HLA-DPA1, TPBG, MRPS2, COL2A1, PEG10, DDAH1, MAD1L1, PLXNA1, MET, MMP2, CAMKK2, SHMT2, CA12, CARD10, MYO1D, GAB2, SLC4A2, INPP5A, GNA11, MCM7, KRT14, NOTCH2NLA, HIC2, BAZ2A,
EXT1, PAX5, FADS3, TMEM131L, SH3BP4, NOTCH3, SMURF2, TGFA, CACNA2D2, NETO2, PAEP, MGRN1, COMP, ARPP19, FBXW12, HOXD1, RBPMS, MEST, PMM2, ANKRD11, DYNC1LI2, SEMA3C, GTSE1, PLA1A, NXN,
ABCC4, TICAM1, CHD4, EFNB2, TTC39A, COL4A1, CHAC1, KIAA0930, PLCXD1, PLXNA2, TGFBI, EIF3B, TM9SF3, MAZ, HLA-DQA1, KRAS, EPHX1, SMTN, NPC1, OSBPL10, CIZ1, CADM1, NUMA1, NAV2, ZNF12,
SMARCC2, ZBTB18, INHBA, PTP4A3, NOTCH1, WWC3, WIZ, LUC7L3, AGPAT5, CXCL9, ZBTB7A, EIF1AY, ADGRF5, BCAT2, STK26, GEM, BSG, FZD5, BCL2L1, RAP2A, ANGPTL4, ARHGEF7, CDC42BPB, CD9, TNFSF13B,
HELLS, PFDN4, ATP10D, PNN, CBFA2T3, SPG7, CYP27B1, PCLO, COL18A1, SERTAD2, SPAG9, CXCL1, HOXB6, CREBBP, HNRNPA3, BTG1, MPRIP, CPE, SHROOM2, JUP, GAS6, ACO2, RAB17, GSE1, MAPK8IP3,
CABIN1, ARHGAP29, CNNM3, COL16A1, TOB2, DNMT1, MICAL3, RPL10, AUTS2, KDM5D, FAAH, RAB40B, AURKB, SMS, FBLN1, CUX1, CD22, MCTP2, AGAP1, HNRNPH3, CD81, SLC7A8, EIF1AX, RNF19B, FEN1,
TGFBR2, RABEP2, AKAP8L, ESPL1, AIM2, BCL7A, DGKD, CCL19, GRINA, CHD8, PKD2, SEMA4C, PTK2B, MAML1, ULK1, PKD1, NUP210, DENND4B, CBX1, SPRED2, FBN2, TGFB1, KANK1, DLGAP4, TOB1,
PAFAH1B1, REPIN1, MAPK1, APOD, CGA, PHLDA2, HSPA1A, SDHAP1, CLDN3, ANO1, IPO9, SNRNP200, CPSF1, CNOT3, GLS2, SNX7, INPPL1, ZNF395, SETD5, DGCR8, GNAL, SETBP1, MYBL1

Link: https://ncbi.nlm.nih.gov/gene/9496
